# SGK3 knockdown 96h MCF7

Organism: Homo sapiens
Source: Enrichr library L1000 Kinase and GPCR Perturbations
Set type: genes differentially expressed after knockdown, knockout, mutation or overexpression of the named gene
Resource: https://clue.io/

Up-regulated or higher (300):
C2CD3, C8ORF60, TWNK, EIF3M, INE1, RNF126, MYL9, SEMG2, ALPK1, NOX3, COG7, RRAD, AARS1, CEP97, MEGF8, CETN1, BET1L, TDRD3, SLC2A4, SPPL2B, KCNK15, OR7C2, ATP8B3, SMIM7, SND1,
S100G, TRIL, RBBP4, PRDM9, PLSCR2, ELAC2, DNAAF8, LOC100131825, CFAP45, SH3TC2, SLC26A3, LIPA, UBN1, ZNF586, ZNF44, KIAA1654, KLHDC2, ZFYVE9, ZNF696, MMP27, STXBP5L, ADIPOQ, NDUFA5, LOC157562, SH2B2,
STX1A, FAM174B, SSTR3, APLNR, ZNF239, G6PC2, EDA, KLHL35, CHODL, HCRTR2, GBX1, RNF167, B3GALT1, PPBPP2, MAMLD1, R3HCC1L, LHCGR, S100A1, DENND4C, ZC3H15, GHSR, NSA2, IFT122, PSG1, SYT12,
PCDH12, TECTA, MCCC1, KIR2DL1, TGIF2, SNRNP70, DSCR4, COPS5, HOXB1, SMAD5-AS1, DCAF11, MAPKAPK5-AS1, IFNA10, TRIM23, HHIPL2, SIGLEC8, H4C7, MC2R, PYCR3, ADGRB2, ADGRE3, FLJ11292, ZNF33B, GCK, PAFAH2,
MYO3A, FOXJ3, FAM107A, HERC2P3, MAPT, SYNJ2BP, FSCN2, EEA1, NOTCH1, RPL10L, LOC647070, HKDC1, CYP11B2, DNAH2, TTC12, MAPK10, NTRK3, CYRIB, ODR4, CNOT2, CTAGE1, EMC1, LOC100505870, MLH3, TSGA10,
PPP4R4, WDR25, BICDL1, H2AC15, PSG9, GRM7, GNL2, KCNK3, CILK1, GABRA2, TRMU, GOLGA8G, GRM6, IKZF2, BTRC, AVPR1A, MAP1LC3B, PRCP, ST8SIA2, EPM2A, LINC00652, TBCA, MUS81, FRMPD4, SH2D3C,
VPS53, GPD1, ACTL7A, VAV3, DNAAF1, DBT, TMEM143, OR3A3, CDK17, OTUD4, RPL7, BBS9, FAM215A, BRD8, TEX15, SH3BP5, COX5B, HSF1, STAM2, PAX2, PDE4C, BZW2, EPS15L1, MRPS14, UTS2,
CATSPERG, MLLT10, MDFIC, SP110, TARP, UGGT2, CDKN2A-AS1, PDHX, ENTREP2, SLC7A11, CNOT4, GLUD2, MC5R, ROGDI, ATOH1, RBMS3, FN3K, LRP2BP, CLXN, KCND3, USP22, LHX2, SNX16, RFX1, PPWD1,
HEMK1, NUCB2, ALOX15, AQP1, NEUROG2, HSD3B2, H2AC16, BTBD18, HP, SRGAP3, KRIT1, FAM106A, SEC22B, PAX7, PKDREJ, SMPX, TULP2, COQ7, DNMT3A, PCDH17, HS6ST1, B3GALT4, MCF2L-AS1, AKAP6, TPO,
IL1RAPL2, CERK, PGF, BPY2, PDE5A, ARID5A, ZNF235, PIWIL2, HDC, CATSPERB, HBB, MRPL52, HBE1, GPX5, SCAND2P, RPS14P3, ROR2, CHRNB3, DLGAP2, SPTBN5, PKNOX2, ZNF268, ESRRA, GP6, MAML3,
ZNF287, CALML4, AHI1, IFT56, DNAI4, AP5Z1, ACBD3, VPS50, CFAP46, ESR2, CLDN18, MOB3B, DAGLA, EIF3G, EPHB1, RBP4, PRSS50, IDUA, B4GALNT1, CA10, PRDM12, GHRHR, ITGB4, MYCNOS, ASCL3,
ZNF112, HLA-DRA, SUPV3L1, USH2A, XYLB, PDC, AZGP1, CDADC1, KLRG1, ASTN2, TRIM45, PTPRG, RREB1, MOK, ADTRP, PDCD6, HDLBP, CCIN, RPS9, CXCR2, TTC4, KCNK13, ZC3H3, TAS2R1, UFSP2

Down-regulated or lower (300):
ARK2N, ULBP1, PCDHA5, MTHFR, MVD, CFL1, ICMT, GAST, POU6F1, CRYBB2, TYRO3, CBR1, SRM, UNC45A, TAF6, ANKRD28, GSN-AS1, RAD54L2, NUP85, UBXN7, GRIP1, ACTR2, FANCC, FOXD2, DCUN1D1,
GABRA6, MVK, SSR1, DPF1, CSDE1, CASR, APOBEC3C, TLK1, CRYZ, RSU1, HERC3, RRP8, NCAM2, MEN1, FBXO7, INPP1, KIR3DX1, CLN8, PCDHB17P, NPAS2, SNTB2, TRDMT1, WDR1, TBC1D1, CUL4B,
RC3H2, KAT8, CACNA1B, MMP20, GINS4, AREL1, CIITA, ILK, EEF1AKMT2, TOR1A, RAE1, GCGR, SPN, MTMR4, API5, PRKCA, ALOX12B, LIMK1, MCM2, ENTPD2, LPA, CEMP1, UBE3B, SDAD1, TAF5L,
PARD6B, ZNF142, KSR1, SPTLC1, NSUN7, TRIP12, ACAD10, TTC22, TP53TG5, EVPL, TUBB, COLGALT1, AKT1, APPL1, TMEM50A, NT5DC2, SRSF6, C11orf24, TBC1D13, ELK1, PLA2G3, TUBA1B, SLC18A3, EMC3, SEL1L3,
RNF208, DSG1, JAK3, ZFTA, MAP3K14, ADAMTSL2, DTX2, SGK2, F12, PLPPR2, CLASP2, SF3B3, GNAS, COX11, PPARD, TCL6, NME1, BTN2A3P, MCPH1, H1-1, KIF1C, SUPT4H1, NTSR1, CCND1, SS18L2,
MPL, RNF34, ZNF234, RGSL1, ARMC7, CDK13, TIMM9, MOSPD2, HIF1AN, EXOG, MAPK11, CRYBG2, CFLAR, ANKRD2, SRSF1, PIK3CB, FOSL1, ICAM1, HMGCS1, INPP5J, TBL1Y, SLC9D1, MAST2, KCNK7, LARS2,
PSG11, NUP153, STMN1, ALPK3, PRPF38B, AVL9, FNDC8, DGKQ, TEAD1, LIMD1, NRF1, WRAP53, GIN1, ATP6V0A1, DDB2, SH3GL1, IFNA2, GTF3C5, SUMO1, BTBD2, MAP6D1, RBPJL, SLC26A6, OPRM1, CROCC,
LBX1, ABCA7, SRF, RBMS2, STK11, HNF1A, TUBG1, ZNF556, NUDT11, AMACR, DNM1, DDX43, CHD8, PDCD1, STRN4, ADAMTS7, FMNL1, RNF11, LBR, COA3, MALT1, MED1, LLGL1, POLR3F, GP9,
SYNJ2, NECTIN1, SCFD1, GRM4, F2, COG2, MLL4, S1PR2, LPAR2, NFKBIA, PDE6G, CACTIN, TTC38, BORCS6, PDX1, IFNA4, MBD3, OPRL1, GDAP1L1, SLC37A4, KCNQ4, CLTC, SORBS3, PSD4, OGG1,
OR5I1, NCKIPSD, SOAT2, GALR1, PREB, PPM1G, SEC23B, HOXC13, ACKR2, ARHGEF5, PTPN1, SLC6A2, KDM1A, HS3ST1, MGA, KCNB2, AGAP1, PIN1P1, SEC16A, WDR82, PKLR, CHAF1B, SOWAHC, TFF1, CCKBR,
FHL3, SMPD1, POU3F1, SLC18A1, SEPTIN8, POLR2D, ARRB1, PACC1, RNH1, EIF4ENIF1, PSEN1, S100A3, PRKCH, HAUS5, TEDAR, ITGB5, CBX2, TNS4, PATZ1, AP3B2, LRRC75B, PPID, ZBTB6, TSPY1, WDR4,
PPP2R5D, MGAT2, SMYD5, MCMBP, EN2, STX2, CRLF1, HAAO, RBM38, RPL8, CAMTA1, TMOD3, MDH1, RAB5A, DDX23, CRTAM, SIX5, DHX8, GNA11, TEX261, E2F4, CEP55, LMO1, CLDN11, VDAC3
